# CPC013 MCF7 24H-st209453-10.0

Organism: Homo sapiens
Source: Enrichr library LINCS L1000 Chem Pert
Set type: genes differentially expressed after treatment with a drug or compound
Resource: https://clue.io/

Up-regulated or higher (26):
ADA ADRA1A AMDHD2 APOE BHLHE40 BTN3A2 C6orf15 CARMIL1 DUSP22 EI24 EXT1 FERMT2 GAPDH GNL3L HTR5A IDUA IL16 ITGB1BP1 KCNJ12 MLEC NPAS2 NPHP4 NPTN PROS1 UBQLN2
USP14

Down-regulated or lower (35):
- ACTB (actin beta)
- ADCK2 (aarF domain containing kinase 2)
- AMPH (amphiphysin)
- ANKRD2 (ankyrin repeat domain 2)
- ARL1 (ARF like GTPase 1)
- ASB1 (ankyrin repeat and SOCS box containing 1)
- ASS1 (argininosuccinate synthase 1)
- ATP9A (ATPase phospholipid transporting 9A)
- AVEN (apoptosis and caspase activation inhibitor)
- BAD (BCL2 associated agonist of cell death)
- CD7 (CD7 molecule)
- CD86 (CD86 molecule)
- CES3 (carboxylesterase 3)
- COA1 (cytochrome c oxidase assembly factor 1)
- DAXX (death domain associated protein)
- DHRS2 (dehydrogenase/reductase 2)
- DHX34 (DExH-box helicase 34)
- DNAH17 (dynein axonemal heavy chain 17)
- DUSP3 (dual specificity phosphatase 3)
- EIF4EBP1 (eukaryotic translation initiation factor 4E binding protein 1)
- FERMT2 (FERM domain containing kindlin 2)
- GNPDA1 (glucosamine-6-phosphate deaminase 1)
- GRK3 (G protein-coupled receptor kinase 3)
- GRN (granulin precursor)
- GUCY1A2 (guanylate cyclase 1 soluble subunit alpha 2)
- HROB (homologous recombination factor with OB-fold)
- KXD1 (KxDL motif containing 1)
- MYL9 (myosin light chain 9)
- NOP14-AS1 (NOP14 antisense RNA 1)
- OXCT1 (3-oxoacid CoA-transferase 1)
- PRB1 (proline rich protein BstNI subfamily 1)
- PSME2 (proteasome activator subunit 2)
- RFC2 (replication factor C subunit 2)
- SFN (stratifin)
- STAT5B (signal transducer and activator of transcription 5B)
